# H2AX

Organism: Homo sapiens
Source: Harmonizome dataset CM4AI KOLF21J CRISPRi Gene Perturbation Atlas
Set type: gene perturbation
Association: gene-gene perturbation associations by differential expression of gene A following perturbation of gene B
Measurement: gene expression by RNA-seq

Increased expression (249):
TMEM212, DNASE1L2, MGAM2, PRSS41, PCDHB7, PCDHB1, FOXA2, TNNI2, PZP, TBX15, BLK, ZBTB42, TMEM176A, PRICKLE4, HTR5A, COX4I2, HRH1, CD96, NYAP2, SLC6A4, FAM167A, CHRNG, ZNF492, SLC26A1, ADGRE1,
SLC46A3, NRAP, SH2D6, SLC28A2, OCM2, CRX, CCDC38, C1GALT1C1L, ATOH7, TRPC5OS, ASGR2, CSNK2A3, CHRNB3, OIT3, PPT2, TPSD1, ARHGEF15, VSTM2A, AADACL4, SLC22A13, HSD3B2, SULT1A2, SIGLEC1, XCL1, ASB17,
RSPO3, ADH1A, LYNX1, NMUR1, GJA9, KRABD5, GBP2, AVPR1A, RIPK4, MYH6, VN1R1, OR2T8, TMIGD1, MLN, SLC2A2, SLC2A7, TMPRSS3, OTOS, TMEM275, CLXN, OR1R1, FAM90A12, CIMIP4, ADAMTSL4-AS2, LOC124902436,
H3C13, SMIM43, LHFPL7, CFAP276, TENT5D, TEX55, TSPAN1, CMKLR1, BHLHA9, TLR8, CACNA1S, AXDND1, TMIE, ARL5C, IZUMO4, LBHD1, FAM153A, ANGPT4, TAS2R5, PDE1B, SLC12A3, PIWIL3, ARMCX5-GPRASP2, ADORA2A, OSTN,
ROPN1, LRRC73, PLEK2, PABPC1L2B, C7orf57, BARX2, SBSN, CCR8, PLVAP, HIC1, CROCC2, KRT17, TBPL2, PMP2, PDCD1LG2, SCUBE1, RAD54B, KCNV1, CLIC2, KRT15, GSTA2, CARD9, SUN3, C9orf57, SHOX,
KIF4B, PLA2G4D, GRIA3, NBPF8, GSDMC, CWH43, KLK4, TEKT5, KLF1, RABAC1, TTC9B, SPINK9, RANBP3L, KCNF1, SLC11A1, TIGD3, HHATL, SLC13A2, SUPT20HL2, NLRC4, CATIP, CDK20, EXTL1, SV2B, TEKT2,
GABRR3, PRSS33, SPAG8, TEX26, OGFOD2, RBP4, AMIGO3, CNGB1, PASD1, EPB41L1, VPREB3, SLC17A1, EBI3, FAM9A, LRRC24, SLC10A6, PMCH, PDK4, BTG4, TECTB, SNAI2, BOD1L2, NLRP11, FCAR, MYLK2,
SEL1L2, CLEC4A, SNTN, PTCRA, GPBAR1, DAW1, IP6K3, TSPAN16, TGM1, ASCL2, CCNA1, NLRP9, MT1M, AZU1, SHBG, FAIM2, PPP1R3G, FYCO1, ZNF267, EGF, UBOX5, HDX, CAAP1, YARS2, DDX6,
MPP7, UCK1, STAT3, RGS17, DISP1, TRIAP1, CC2D1A, ARNT, ATF2, ADAM29, SYT6, LLGL2, IP6K1, FDX1, SMIM10, MR1, LHFPL3, ZNF134, ARHGEF7, ID3, MGAT2, CHERP, GOSR2, BMPR1B, RSPH3,
RNF43, ZSCAN12, SGSM1, MRPS28, BRMS1L, CWC25, LRIG3, L2HGDH, YWHAB, TAS2R20, TMEM238, JCAD, POLE3, PRUNE2, MKNK2, FPGS, KIF2A, B3GALT6, SMAP2, MAPK1IP1L, BLOC1S2, MAP3K14, PRIMPOL, SLC25A36

Decreased expression (117):
- LKAAEAR1 (LKAAEAR motif containing 1)
- ANO3 (anoctamin 3)
- LBP (lipopolysaccharide binding protein)
- TFEB (transcription factor EB)
- CORT (cortistatin)
- NAP1L5 (nucleosome assembly protein 1 like 5)
- PID1 (phosphotyrosine interaction domain containing 1)
- GABRE (gamma-aminobutyric acid type A receptor subunit epsilon)
- OSGIN1 (oxidative stress induced growth inhibitor 1)
- TTLL9 (tubulin tyrosine ligase like 9)
- CORO6 (coronin 6)
- GALNT9 (polypeptide N-acetylgalactosaminyltransferase 9)
- ZNF804A (zinc finger protein 804A)
- TMEM213 (transmembrane protein 213)
- OVCH1 (ovochymase 1)
- TP53TG5 (TP53 target 5)
- ANXA2 (annexin A2)
- LRRC38 (leucine rich repeat containing 38)
- C16orf54 (chromosome 16 open reading frame 54)
- LOC112694756 (uncharaterized LOC112694756)
- SPATC1 (spermatogenesis and centriole associated 1)
- GFI1B (growth factor independent 1B transcriptional repressor)
- ZFP28 (ZFP28 zinc finger protein)
- EIF4E1B (eukaryotic translation initiation factor 4E family member 1B)
- IHO1 (interactor of HORMAD1 1)
- INSM1 (INSM transcriptional repressor 1)
- FLACC1 (flagellum associated containing coiled-coil domains 1)
- EPHA5 (EPH receptor A5)
- H2AX (H2A.X variant histone)
- MUC19 (mucin 19, oligomeric (gene/pseudogene))
- NOTCH2NLA (notch 2 N-terminal like A)
- RSPH10B (radial spoke head 10 homolog B)
- VEGFD (vascular endothelial growth factor D)
- NXPH3 (neurexophilin 3)
- C3orf18 (chromosome 3 open reading frame 18)
- ARHGEF6 (Rac/Cdc42 guanine nucleotide exchange factor 6)
- FRAT1 (FRAT regulator of Wnt signaling pathway 1)
- CDC42BPG (CDC42 binding protein kinase gamma)
- MYT1L (myelin transcription factor 1 like)
- FAM217A (family with sequence similarity 217 member A)
- NHLH2 (nescient helix-loop-helix 2)
- BCO2 (beta-carotene oxygenase 2)
- MASP1 (MBL associated serine protease 1)
- EOLA1 (endothelium and lymphocyte associated ASCH domain 1)
- TPBG (trophoblast glycoprotein)
- COLEC12 (collectin subfamily member 12)
- MRPL48 (mitochondrial ribosomal protein L48)
- MBTPS1 (membrane bound transcription factor peptidase, site 1)
- KCNK13 (potassium two pore domain channel subfamily K member 13)
- ZNF711 (ZFX family zinc finger ZNF711)
- PFDN4 (prefoldin subunit 4)
- SFXN5 (sideroflexin 5)
- DNAH5 (dynein axonemal heavy chain 5)
- CARMIL3 (capping protein regulator and myosin 1 linker 3)
- ABHD1 (abhydrolase domain containing 1)
- DRP2 (dystrophin related protein 2)
- CGN (cingulin)
- SURF2 (surfeit 2)
- MIX23 (mitochondrial matrix import factor 23)
- RPL26 (ribosomal protein L26)
- AAGAB (alpha and gamma adaptin binding protein)
- SH2D4A (SH2 domain containing 4A)
- SYVN1 (synoviolin 1)
- KDM5A (lysine demethylase 5A)
- FADD (Fas associated via death domain)
- DISP3 (dispatched RND transporter family member 3)
- GASK1A (golgi associated kinase 1A)
- ATF5 (activating transcription factor 5)
- SLC25A20 (solute carrier family 25 member 20)
- UBC (ubiquitin C)
- ESCO1 (establishment of sister chromatid cohesion N-acetyltransferase 1)
- BEND5 (BEN domain containing 5)
- URB1 (URB1 ribosome biogenesis factor)
- B4GALT7 (beta-1,4-galactosyltransferase 7)
- TESK1 (testis associated actin remodelling kinase 1)
- CDH18 (cadherin 18)
- DNAJC9 (DnaJ heat shock protein family (Hsp40) member C9)
- GCFC2 (GC-rich sequence DNA-binding factor 2)
- KIF5A (kinesin family member 5A)
- SEPTIN10 (septin 10)
- PDE6B (phosphodiesterase 6B)
- GFOD1 (Gfo/Idh/MocA-like oxidoreductase domain containing 1)
- TOR2A (torsin family 2 member A)
- PRKAR1B (protein kinase cAMP-dependent type I regulatory subunit beta)
- TMEM167B (transmembrane protein 167B)
- NAA15 (N-alpha-acetyltransferase 15, NatA auxiliary subunit)
- SLC10A4 (solute carrier family 10 member 4)
- HIVEP1 (HIVEP zinc finger 1)
- PLPP3 (phospholipid phosphatase 3)
- ZFPL1 (zinc finger protein like 1)
- STAU1 (staufen double-stranded RNA binding protein 1)
- SNAPC1 (small nuclear RNA activating complex polypeptide 1)
- C1orf202 (chromosome 1 open reading frame 202)
- MAP3K6 (mitogen-activated protein kinase kinase kinase 6)
- SCO1 (synthesis of cytochrome C oxidase 1)
- MAP7D1 (MAP7 domain containing 1)
- GPBP1 (GC-rich promoter binding protein 1)
- TCOF1 (treacle ribosome biogenesis factor 1)
- IDH2 (isocitrate dehydrogenase (NADP(+)) 2)
- SINHCAF (SIN3-HDAC complex associated factor)
- RBM12 (RNA binding motif protein 12)
- NIPAL2 (NIPA like domain containing 2)
- SPICP3 (Spi-C transcription factor pseudogene 3)
- ATP6V1G2 (ATPase H+ transporting V1 subunit G2)
- PRX (periaxin)
- VPS36 (vacuolar protein sorting 36 homolog)
- NUP85 (nucleoporin 85)
- SRD5A3 (steroid 5 alpha-reductase 3)
- RNF157 (ring finger protein 157)
- SPTAN1 (spectrin alpha, non-erythrocytic 1)
- ZNF418 (zinc finger protein 418)
- PGP (phosphoglycolate phosphatase)
- PRC1 (protein regulator of cytokinesis 1)
- RILP (Rab interacting lysosomal protein)
- CCDC50 (coiled-coil domain containing 50)
- CCDC97 (coiled-coil domain containing 97)
- ARL8A (ARF like GTPase 8A)
